Organism: Homo sapiens
Source: Enrichr library Disease Perturbations from GEO
Set type: genes differentially expressed in disease samples or models against controls
Resource: http://www.ncbi.nlm.nih.gov/geo/

Up-regulated or higher (254):
S100A9, TARP, RPS2, RAB1B, HCAR3, SNRPA, PRELID1, HLA-F, PPP1CA, TAF10, MCEMP1, TBC1D10C, UPP1, C19orf53, CNN2, GBP5, BLOC1S1, FCGR1CP, GNG5, MT1H, CORO1A, GSDMD, SPON2, RPL13AP6, GZMA,
GMPR2, ITGB7, GBP2, PSMB9, NHP2, AKNA, CD300A, PSTPIP1, ISG15, PSME2, LTB, MAN2B1, TRAPPC5, COX6B1, MAD1L1, PPIB, PGLYRP1, PSMB8, HLA-C, TBX21, DYSF, LOC100133583, LST1, IRF9, CCL4,
TSEN34, CD52, VPS28, COX6A1, ORM1, SLC2A3, CLEC12A, HLA-DPA1, TREM1, GYG1, TSPO, HLA-G, EDF1, SSR2, TRBC1, BTN3A1, GPX4, UBE2L6, LILRA6, RPS3, CUTA, GSTK1, NDUFA1, GZMH, NDUFB11,
CEACAM3, ATP6V1E1, PLAAT4, HBA1, NME1-NME2, IFITM1, HBB, RABAC1, WARS1, RPL13, S100A6, TYMP, SIGLEC5, IFIT1, AGTRAP, GZMM, SCO2, ALDOA, FPR1, RPL3, MT2A, LAMTOR4, CYBC1, PGGHG, BASP1,
CCDC88B, VPS51, PTPRCAP, ISG20, RPL10A, S100A12, IGFLR1, LILRB3, WASH3P, TOMM7, SSR4, TZMP1, CST7, DEFA3, NQO2, RPL36, POLR2J, ABHD17A, PVRIG, SIGLEC10, NSUN5P1, NKG7, RPLP0, SECTM1, DGCR6L,
THEMIS2, CYSTM1, DEFA4, HEBP2, COX8A, S100A8, MMP9, HLA-J, CFD, ADM, ADGRG1, ANXA3, MT1F, UXT, RPLP0P6, RHOG, PGS1, BTN3A2, GAPDH, CXCR1, MSRB1, GZMB, UCP2, JCHAIN, IGLL3P,
LAIR2, CLEC4E, RETREG3, CHCHD2, RPL35A, HUWE1, COX6C, IFI35, PRDX5, SPSB3, S1PR4, EIF3G, SNRPD2, BST1, MIF, LRG1, RPL13A, DHRS9, PLSCR3, H2AC19, TNFRSF14, CD2, OASL, MZT2A, XPO6,
RPS5, IGLC7, EIF3K, HAUS4, RPS25, RPL38, ITGB2-AS1, FGFBP2, IFI6, MIEN1, TMEM120A, HCST, EEF1G, SQOR, MT1X, S100A4, HK3, SELPLG, NOSIP, PYCARD, IGSF6, TCIRG1, RPL14, RAB24, PSMB10,
NLRC5, IER2, IFITM2, COL18A1, GMFG, SIGIRR, RPS14P3, LINC01002, CYBA, S100P, LILRA3, MRPS24, CTDSP1, AIF1, MT1HL1, FXYD5, NSUN5, RPS26, MEA1, TAP1, FCER1G, DBI, IFIT3, ATP6V1F, RGL4,
RPL29, CD8A, RNASEK, NEDD8, CYAT1, C12orf57, GYPC, PRF1, NOP10, MICAL1, BOLA2, STX10, WASH2P, FCGR1BP, UBA52, IFITM3, GNLY, GPR108, RPS20, NSUN5P2, TMEM258, EHD1, CD3D, EFHD2, NARF,
CCL5, PRKD2, PSMB3, IL1B

Down-regulated or lower (346):
NSA2, NAP1L1, DDX5, CD37, OAZ1, MIR21, EIF4A1, IL32, CAPZA2, HLA-DRA, HSD17B11, LGALS2, NCOA4, PTGES3, NPC2, C6orf62, MATR3, CHST15, CEBPB, PAIP2, RASSF2, EIF1, CCR2, NRGN, RTN3,
TNFRSF1A, TALDO1, TUBA1A, CTSS, VAMP7, EIF2S3, RNF13, CSDE1, SMAP2, MT-CO1, MEGF9, CAB39, ODC1, ARHGAP17, MYO1F, PTPRO, PDLIM1, MAP1LC3B, FTL, CHSY1, KCTD12, TMEM176B, MT-ND4, CXCR4, PABPC3,
RAB11FIP1, CD79A, HSP90AA1, ANP32B, MRFAP1L1, HSP90AB1, YWHAQ, ANXA2, ATP6AP2, YBX1, TGFBI, HMGN3, IL6R, MYADM, C5AR1, PABPC1, ZNF217, RPL39, RGS18, ACTR2, FCN1, SPCS2P4, DAZAP2, LUZP6, RAB31,
LGALS3, F13A1, TMED10, PNRC1, SPARC, TAGAP, SEC14L1, IFI30, FTH1, CYTIP, TRAC, ICAM3, BLOC1S5, CD48, CD1D, PTPRC, TMEM164, RGS2, MAFB, PLEKHF2, GNAS, EIF3L, LTA4H, CALM2, GTF2IP1,
HEXB, MT-ND2, VPS4B, MNDA, SORL1, NUCLEOLIN, RHOA, UBC, GPX1, P2RY13, CA2, ACTB, GOLPH3, LSP1, APLP2, ACTG1, RASSF5, GDI1, DCAF6, RPS13, HNRNPA1, RNASET2, H3C10, RPS4X, CNOT7,
GLB1, PPP3CA, VIM, PIK3CD, MSN, FKBP1A, IQGAP1, DUSP1, LOC100510495, ARPC3, LAPTM4A, HCLS1, STARD7, YWHAG, ADA2, MORF4L1, TXNIP, ALOX5AP, NCF2, RUBCNL, ADI1, NAMPT, PSMC6, RPL12, RPS15,
HVCN1, PFN1, PGAM1, RPL5, TPP1, HLA-DRB1, LYZ, FTH1P5, GHITM, HSPA5, FRAT2, LGALS1, FGL2, DYNLL1, SULF2, ATP6V1G1, VCAN, MAP3K7CL, EIF4H, STEAP4, PPA1, CSF2RB, EIF4G2, LCP1, EIF3E,
ARHGDIB, H2AC6, NRBF2, AP2M1, RAB10, HNRNPK, COTL1, PF4, NAAA, RPL27, RPS3A, ALDH2, ITGB2, RPL11, RPS18, MPEG1, RNF44, MRFAP1, TMBIM6, CCR1, RPS7, ITM2B, RSRP1, MT-CO2, RNF19B,
GDI2, SEC11A, CDKN1B, FBXL5, CMTM6, FCGR3A, ANXA1, NEK7, IRF2BPL, CSTA, DUSP6, CPPED1, IFNGR1, CXCR2, TMEM50A, MAP2K1, IGF2R, TGFBR2, STAT6, OGFRL1, PPP1CC, LAMP1, CD302, PI4KAP1, NPTN,
DNAJA1, SRGN, MID1IP1, GNAI2, SLC38A2, MMD, YPEL5, LYN, PRR13, ATP6V1B2, MT-ATP6, MS4A1, TMEM123, HMOX1, ARPC1B, TLR2, RFLNB, TMEM176A, CXCL8, ATP5F1A, TGFB1, HIF1A, HSPA1A, SLC25A3, DPYSL2,
CAVIN2, AMD1, HERPUD1, MKNK2, ARL6IP5, YWHAZ, EIF4A2, PCBP1, LMBRD1, TMEM71, PTMA, PRKAR1A, CYP4F3, GNG11, RPN1, YWHAB, CD164, SF3B1, SPOPL, TDP2, CPNE3, ADD3, CCNI, HMGN4, BTG1,
RAC1, RPS8, RPL24, DDX39B, PECAM1, MFSD1, S100A10, RESF1, EVI2B, ATP5F1B, CRLF3, BLOC1S2, CFL1, ZFP36L2, CORO1C, TAGLN2, PPBP, CD74, STAG2, SERINC1, LMO2, TSC22D3, TUBA1C, RPL30, HSPA8,
ASAH1, UBE2D3, RPL8, CD300LF, EEF2, RELL1, RHOB, ATP6V1A, RNF149, PPT1, AP1S2, SPCS1, H3-3B, TRAM1, SLC7A7, IGHG2, SLBP, RPL6, SHOC2, SELL, PTTG1IP, PTP4A2, CST3, RIPOR2, F2RL1,
TNFAIP8, LAPTM5, CPVL, CAT, CHIC2, TRAJ17, SH3BGRL, RAP1B, ARPC5, DENND5A, ATP5MK, PSAP, DEK, SGK1, LBR, FCGR3B, PRKAR2B, TUBB1, SDCBP, TM9SF2, ANXA5

Set: autism spectrum disorder DOID-0060041 human GSE25507 sample 1021
Study: GSE25507
